Gene set: Mouse bone marrow adipocyte 6 months vs 14 months GSE25905 aging:294
Species: Mus musculus
Database: Enrichr library Aging Perturbations from GEO
Study: GSE25905
Set type: genes differentially expressed between older and younger samples
Resource: http://www.ncbi.nlm.nih.gov/geo/

Up-regulated or higher (385):
A530040E14Rik, Aasdhppt, Abcb1a, Ablim1, Adam8, Adck1, Adgre4, Adm, Adnp2, Aff3, Amn1, Ap1s2, Apbb3, Aph1b, Apoc2, Areg, Arhgap12, Arhgef18, Arl5b, Arl5c, Armcx3, Arrdc3, Atg4c, Atosa, AW549877,
B3gnt5, Bank1, Bbs10, BC005685, BC094916, Bhlhe41, Blk, Blnk, Bmf, Bmp2, Btla, C030034I22Rik, C5ar2, Cacna1e, Cacna1i, Castor1, Cbr2, Ccdc126, Ccl5, Ccl9, Ccr3, Ccr5, Ccr6, Ccr7, Cd163,
Cd19, Cd2, Cd22, Cd274, Cd300e, Cd300ld, Cd38, Cd3g, Cd5l, Cd69, Cd72, Cd79a, Cd80, Cd83, Cd8a, Chst3, Ciita, Cirbp, Clcn7, Clec2g, Clec4a1, Clec4a3, Cnr2, Cobll1, Coq8a,
Cpm, Ctla4, Ctss, Cxcl10, Cxcr1, Cxcr3, Cxcr5, Cyb561a3, Cyp2ab1, Cr2, Derl3, Dgke, Dnah12, Dntt, Dpp4, Dusp10, Dusp14, Dusp16, Dusp2, Dusp4, Dusp6, Ebf1, Egr2, Eif2ak3, Epcam,
Ephx1, Ero1b, Etv3, Fam169b, Fam234a, Fam43a, Fcer2a, Fcgr4, Fcmr, Fcrla, Fcrl1, Fgl2, Foxo1, G530011O06Rik, Garin4, Gdap10, Gem, Gimap3, Gimap4, Gimap6, Gm10759, Gm13363, Gm7609, Gmppb, Gpam, Gpcpd1,
Gpr171, Gpr18, Gpr183, Gpr31b, Gpr65, Gramd2b, Grap, Grk5, Gtf2e1, Gvin-ps6, Gzmb, H1f0, H1f3, H2-Ab1, H2-DMb2, H2-Eb2, H2-K2, H2-Oa, H2-Ob, H2-Q5, H2ac6, Hepacam2, Herpud1, Hfe, Hspa14,
Ifi203, Ifi209, Ifi213, Ifitm5, Ifnar1, Igh-VX24, Igha, Ighm, Ighv1-26, Ighv1-72, Ighv14-2, Igk-V1, Igkc, Igkj1, Igkv1-117, Igkv1-135, Igkv10-96, Igkv4-55, Igkv4-59, Igkv4-68, Igkv4-80, Igkv4-91, Igkv5-43, Igkv6-15, Igkv6-20,
Igkv6-23, Igkv8-30, Igkv9-120, Iglc3, Igll1, Ikzf3, Il10, Il10ra, Il23a, Il2rg, Il5ra, Il7r, Ildr1, Impact, Irf2bpl, Irf4, Irs2, Itgb7, Itpkc, Jaml, Jchain, Kcnj2, Klrb1c, Klrc1, Kmo,
Lactb2, Lax1, Lbh, Lef1, Leng9, Lif, Lilra5, LOC435333, Lpar6, Ly6a, Ly6d, Lynx1, Malt1, Manea, Map3k8, Marco, Med7, Mela, Mgat4a, Mir103-2, Mir142, Mir146, Mir155, Mir19a, Mir19b-1,
Mir92-1, Mpzl3, Ms4a1, Ms4a4a, Ms4a6b, Msl3l2, Mt1, Mt2, Myo1e, Mzb1, Nabp1, Ndufaf7, Nfkbid, Nfkbie, Nfkbiz, Nfyb, Nhlrc3, Niban3, Nod2, Nr4a1, Id3, Osgin2, Otud1, P2rx7, P2ry10,
P2ry10b, Pacc1, Pax5, Pcmtd1, Pde7a, Pdxk, Pgap1, Pik3ip1, Pira11, Pla2g2d, Plcxd2, Plekhb2, Plk2, Pmaip1, Pnma1, Polg2, Pou2af1, Ppp1r10, Prdm1, Prmt6, Prrg4, Ptp4a1, Ptpn22, Pvr, Rab7b,
Rad51c, Rag1, Ralgps2, Rasgef1b, Rasgrp1, Rasgrp3, Rfx5, Rhoh, Rassf4, Ripk2, Rnase6, Rnf122, Rnf185, Rps13, Rragd, Rras2, Rrm2b, Rrp1b, Rubcnl, S1pr1, Scd1, Scpep1, Sdc4, Spic, Sesn3,
Sgpl1, Sh2b2, Slamf6, Slamf7, Slamf9, Slc10a3, Slc16a6, Slc25a25, Slc25a33, Slc2a6, Slc37a2, Slc40a1, Slc43a2, Rft1, Slc9a7, Smpdl3b, Snapc1, Snord1b, Snord22, Snord33, Snord57, Snx20, Snx30, Sox4, Sp140,
Spib, Srfbp1, St6gal1, St8sia1, Stap1, Stat4, Stk11ip, Stk17b, Stk38l, Sympk, Tagap, Tagap1, Tal2, Tasl, Tasl2, Tceanc, Tcta, Thap6, Timd4, Tk2, Tlr6, Tlr9, Tmem229b, Tnf, Tnfaip2,
Tnfaip3, Tnfrsf13b, Traf1, Treml4, Trib2, Trim12a, Trim6, Tubb2b, Txndc16, Txndc5, Txnip, Uba6, Ube2w, Usp22, V165-D-J-C mu, Vsig4, Wdfy4, Xcl1, Xkrx, Zbtb10, Zc3h12c, Zc3h12d, Zfp113, Zfp318, Zfp36l1,
Zfp518a, Zfp595, Zfp617, Zfp626, Zfp667, Zfp719, Zfp869, Zfp958, Zscan26

Down-regulated or lower (215):
Abcc9 Abcg2 Ache Adamts2 Adamts5 Adcy6 Adgrf5 Adipoq Prg3 Aldh1a2 Ank1 Aplf Ar Arhgap29 Arsb Aspn Atp5if1 Atp5mc1 Bex4 Bgn Birc5 Brd4 C1qtnf12 C1s1 Cald1
Cav1 Cavin1 Cavin2 Ccnb2 Cdc42bpa Cdca3 Cdca8 Cdh2 Cdh5 Cdk1 Cdk13 Cenpl Cenpp Ces2g Ckap2 Cks2 Clca1 Cldn5 Clhc1 Clmp Clu Col1a1 Col1a2 Col6a1 Col8a1
Cox6b1 Cst7 Ctsg Cyp11a1 Cyyr1 Dab2 Dcn Ddr2 Diaph3 Dpep1 Ear1 Ear10 Ear12 Ear6 Egln3 Emcn Epas1 Epx Esam F11r F2rl2 Flt4 Fundc2 G6B Garem1
Gja5 Glrx3 Gp1ba Gp9 Gpc4 Gpx3 Gpx8 Grem1 Gstm2 Gstm5 H2bc1 H2bc3 H4c6 Haspin Hipk2 Hspa1b Htra1 Ibsp Igfbp3 Igfbp5 Igfbp7 Il6 Irag1 Kcnj5 Kdr
Kitl Kng1 Kng2 Lamtor4 Lat Ldb2 Lepr Lox Ltbp1 Ebf3 Mfap3l Mgp Mgst3 Mis18bp1 Mme Mmp13 Mmrn1 Mmrn2 Mpl Mpst Ms4a3 Mtx2 Mvb12b Ndrg2 Ndufb4
Ndufc2 Neto2 Nfia Nfib Nkg7 Npm3-ps1 Ear2 Nufip2 Nxpe2 Osmr Parvb Pcolce Pdcd5 Pde10a Pde3a Pde5a Pdk4 Pf4 Pkhd1l1 Plcb4 Plpp1 Plvap Plxna2 Pnet-ps Podxl
Pole2 Postn Ppic Prr11 Psmb4 Ptprb Pxylp1 Rad51ap1 Rasl11b Rbpms2 Rgs5 Rhoj Rhou Rpa3 Rspo2 Satb2 Scarna13 Selp Serpina3b Serpina3c Serpina3n Serpine2 Serping1 Sfrp4 Spp1
Slc24a5 Slc26a7 Slc35d3 Slc6a20a Snora33 Snora61 Snora73a Snora73b Snora74a Snord34 Snord3b4 Snord47 Snord82 Sntb1 Sparc Sparcl1 Susd2 Tac2 Tas2r143 Tek Terc Tfec Tie1 Timp3 Tjp1
Tlcd4 Tm4sf1 Tmem97 Tnc Treml1 Trpc6 Tspan7 Tspo2 Ube2c Uqcr11 Urod Vmn1r222 Wif1 Xk Zfpm1
